CPC013 MCF7 6H-bg fa 0953-10.0
Homo sapiens, Enrichr library LINCS L1000 Chem Pert

Set type: genes differentially expressed after treatment with a drug or compound
Resource: https://clue.io/

Up-regulated or higher (45):
AAGAB, ADCY2, ADRA1A, ANK2, ARF6, CASP10, CCDC15, CDHR1, CLCNKB, CLDN7, CTRB2, DICER1, DLEC1, DNAH9, EPS8, GZMK, HSP90B1, HSPH1, IFT122, IL16, ITGB3, ITGB5, JAK3, KLC2, KLK3,
KRT31, LOXL1, MAPRE3, MARS1, MELK, MTCL1, NPBWR2, NR2F6, OSGIN1, PNLIPRP2, POU5F1P4, PPP2R5D, PTK2B, PYGL, RARB, RENBP, SH3BP5, ST3GAL6, TMEM259, UTP14A

Down-regulated or lower (39):
- GTF2H2B (general transcription factor IIH subunit 2B (pseudogene))
- DCP1A (decapping mRNA 1A)
- ADK (adenosine kinase)
- CCDC40 (coiled-coil domain 40 molecular ruler complex subunit)
- FUT9 (fucosyltransferase 9)
- GPR65 (G protein-coupled receptor 65)
- AHCYL2 (adenosylhomocysteinase like 2)
- CTR9 (CTR9 component of Paf1/RNA polymerase II complex)
- CCHCR1 (coiled-coil alpha-helical rod protein 1)
- ERG28 (ergosterol biosynthesis 28 homolog)
- SATB1 (SATB homeobox 1)
- BZW1 (basic leucine zipper and W2 domains 1)
- CCDC33 (coiled-coil domain containing 33)
- LHCGR (luteinizing hormone/choriogonadotropin receptor)
- GRIK1 (glutamate ionotropic receptor kainate type subunit 1)
- ELOVL6 (ELOVL fatty acid elongase 6)
- CTTN (cortactin)
- PPIL2 (peptidylprolyl isomerase like 2)
- CPNE6 (copine 6)
- ARID5B (AT-rich interaction domain 5B)
- H2BC8 (H2B clustered histone 8)
- NALF2 (NALCN channel auxiliary factor 2)
- ACOX2 (acyl-CoA oxidase 2)
- CD3G (CD3 gamma subunit of T-cell receptor complex)
- GNPAT (glyceronephosphate O-acyltransferase)
- ANXA11 (annexin A11)
- GOLGA1 (golgin A1)
- NOSIP (nitric oxide synthase interacting protein)
- ACOX3 (acyl-CoA oxidase 3, pristanoyl)
- ALDOC (aldolase, fructose-bisphosphate C)
- RPL18 (ribosomal protein L18)
- FOXI1 (forkhead box I1)
- DENR (density regulated re-initiation and release factor)
- PDE4DIP (phosphodiesterase 4D interacting protein)
- TFDP1 (transcription factor Dp-1)
- ACTB (actin beta)
- PLCB3 (phospholipase C beta 3)
- ENTREP3 (endosomal transmembrane epsin interactor 3)
- CD4 (CD4 molecule)
